Genes Down-Regulated In dSPNs Of zQ175DN Vs WT PMID32681824
Mus musculus, Enrichr library HDSigDB Mouse 2021

Study: PMID:32681824
Set type: gene signatures collected for Huntington's disease research
Resource: https://www.hdinhd.org/

Genes (439):
Abat Abi1 Abi2 Ablim2 Acap2 Actn2 Acvr1 Adam23 Adcy5 Adcy9 Adgrb1 Adgrl3 Aff3 Ago4 Ahi1 Akap8l Akap9 Alcam Ankrd13a Ankrd33b Anks1b Ano3 Ap2b1 Arel1 Arglu1
Arhgap10 Arhgap20 Arhgap32 Arhgap33 Arid3b Arl15 Arpp19 Arpp21 Atf6 Atp2a2 Atp2b1 Atp6v0b Atp6v1h Atxn1 Auts2 B3galt1 Baiap2 Bcl11b Bcl2 Bcr Braf Btaf1 C2cd5 Cacna1e Cacna2d3
Cacnb2 Cacng3 Cacng4 Calm2 Camk1d Camk2a Camk2b Camk4 Camkk2 Camkv Cap1 Cap2 Ccdc88c Ccnt2 Cdh11 Cdh4 Cdh8 Cdh9 Cdk17 Cdkl5 Celf1 Celf2 Celf3 Celf5 Chd2
Chn1 Chst11 Chsy3 Ckb Clvs1 Cnksr2 Cnr1 Cntn4 Cntn5 Cntnap3 Cobl Coch Coro2b Cracdl Crocc Csmd3 Cttnbp2 Cx3cl1 Cyfip2 Cyld Dab1 Dach1 Dcc Dclk1 Dgkb
Dgkh Diaph2 Dip2b Dip2c Dlg2 Dlg4 Dlgap2 Dlgap3 Dmtn Dnajc1 Dnmt3a Dock4 Dpy19l3 Drd1 Efr3b Elapor1 Elmo1 Elmod1 Eml5 Epb41l1 Epha7 Erc2 Etnk1 Etv5 Fam110b
Fam184b Fcho1 Fgf14 Fnbp1l Foxo1 Foxp1 Frmd4b Fus Gabra4 Gabrd Galnt17 Galnt18 Garem1 Gli3 Gnal Gnao1 Gnb5 Gng7 Gpm6b Gpr137c Gpr158 Gpr63 Gprasp1 Gria2 Gria3
Gria4 Grid1 Grik2 Grin2b Grm1 Grm3 Grm5 Grm7 Gsg1l Gsk3b Hecw2 Hivep2 Homer1 Hs2st1 Hs6st3 Hspa4 Icam5 Igsf11 Igsf9b Il1rapl1 Impg1 Inf2 Inpp4a Iqgap2 Itga9
Itpka Itpr1 Jak2 Jakmip1 Jarid2 Jcad Jmjd1c Kalrn Kcnab1 Kcnd2 Kcnh4 Kcnip2 Kcnip3 Kcnk2 Kcnq5 Kctd1 Kctd16 Kctd17 Kdm3a Kdm7a Klhl2 Ldlrad4 Lmo2 Lmo7 Lmtk2
Lrrc7 Lrrk2 Lzts1 Lzts3 Man1a2 Man2a1 Map7 Mapk1 Mapk4 Mark2 Matk Mbnl1 Mbnl2 Mbtd1 Mdga2 Mdk Meis2 Mink1 Mllt3 Mmp16 Mtcl1 Myo5a Myt1l Nbea Ncam2
Nckap1 Ndfip2 Ndrg4 Nebl Nedd4l Negr1 Neto1 Neto2 Nexn Ngef Nin Nlgn1 Npas2 Nptn Nrg1 Ntrk2 Ntrk3 Opcml Osbp2 Osbpl8 Otud7a P4ha1 Pard3 Pcdh7 Pcmtd1
Pcp4 Pcsk2 Pde10a Pde1b Pde1c Pde4a Pde4dip Pde7b Pde8b Pdzd2 Pdzd4 Peli1 Penk Per1 Per2 Pfkfb3 Phactr1 Phex Phf24 Pias1 Pitpnc1 Pkig Plcb1 Pld5 Plk2
Plp1 Plppr5 Plxna2 Pmepa1 Pnisr Ppp1r16b Ppp1r1a Ppp1r1b Ppp1r9a Ppp2r2a Ppp3ca Ppp4r4 Prelid3a Prickle1 Prkcb Prkd1 Psd3 Psip1 Ptch1 Ptk2b Ptn Ptpn11 Ptpn5 Ptprd Ptprn
Ptprt R3hdm1 Rab3c Ralgapa2 Ralgps2 Ranbp2 Rap1gap Rapgef4 Rarb Rasal2 Rasgef1a Rasgrp2 Rbfox1 Rbfox2 Rbm25 Rcan2 Reln Rerg Rgs11 Rgs17 Rgs20 Rgs7 Rgs7bp Rgs9 Rhobtb2
Ric8b Ripor2 Rnf112 Rnf144a Rnf150 Rnf207 Rock2 Ror1 Rps6ka5 Ryr1 Ryr3 Samd5 Scamp1 Scn3a Scn4b Sec14l1 Serpine2 Sez6 Sfpq Sgk1 Sgk3 Sgsm1 Sgsm2 Sh3kbp1 Sh3rf2
Shc3 Shisa9 Sik2 Sik3 Sipa1l1 Slc22a23 Slc24a2 Slc25a25 Slc2a13 Slc4a4 Slc6a6 Slc8a3 Slmap Smad3 Smad4 Smap2 Smg5 Smyd3 Snca Sntb2 Sntg2 Snx25 Sorbs1 Sorbs2 Sorcs2
Spata13 Spock3 Spred1 Spred2 Sptbn1 Srgap1 Srpk1 Srrt Srsf7 Ssbp4 St6galnac5 Stag1 Stk32a Stox2 Strn Synpo2 Syt1 Syt6 Tacc1 Tbc1d4 Tbc1d8 Tcaf1 Tesc Tgfa Thrb
Thsd7a Tle4 Tlk1 Tmeff2 Tmem191 Tnik Tpm1 Traip Trank1 Trim9 Tspan7 Ttc14 Ttc3 Ttc8 Ttll11 Ttr Ttyh1 Tusc3 Ubash3b Ubn2 Unc13a Unc13c Unc79 Uxs1 Vcl
Vmp1 Vrk1 Vti1b Wipf3 Wwc1 Xpr1 Ypel2 Zc3h12c Zdhhc14 Zeb1 Zfyve28 Zmat4 Zmynd8 Znrf1
